Set: 0175029-0000-6875
Species: Homo sapiens
Database: Harmonizome dataset CMAP Signatures of Differentially Expressed Genes for Small Molecules
Set type: small molecule perturbation
Association: gene-small molecule associations by differential expression of gene following small molecule perturbation
Measurement: gene expression by microarray

Increased expression (99):
- WNT1 (Wnt family member 1)
- AMH (anti-Mullerian hormone)
- LAT2 (linker for activation of T cells family member 2)
- HAPLN1 (hyaluronan and proteoglycan link protein 1)
- HSF2 (heat shock transcription factor 2)
- PTMS (parathymosin)
- MVD (mevalonate diphosphate decarboxylase)
- MAP4K1 (mitogen-activated protein kinase kinase kinase kinase 1)
- TESPA1 (thymocyte expressed, positive selection associated 1)
- SEC23A (SEC23 homolog A, COPII component)
- ASIC3 (acid sensing ion channel subunit 3)
- IDH2 (isocitrate dehydrogenase (NADP(+)) 2)
- CHST1 (carbohydrate sulfotransferase 1)
- HMGCS1 (3-hydroxy-3-methylglutaryl-CoA synthase 1)
- PSMD11 (proteasome 26S subunit, non-ATPase 11)
- NEURL1 (neuralized E3 ubiquitin protein ligase 1)
- VIPR1 (vasoactive intestinal peptide receptor 1)
- GAL (galanin and GMAP prepropeptide)
- CYLC1 (cylicin 1)
- CORT (cortistatin)
- IFNA14 (interferon alpha 14)
- ADGRF5 (adhesion G protein-coupled receptor F5)
- CAMK2B (calcium/calmodulin dependent protein kinase II beta)
- ENTPD3 (ectonucleoside triphosphate diphosphohydrolase 3)
- NSD2 (nuclear receptor binding SET domain protein 2)
- ACTN1 (actinin alpha 1)
- SH3PXD2A (SH3 and PX domains 2A)
- DCTN1 (dynactin subunit 1)
- MFAP2 (microfibril associated protein 2)
- GM2A (ganglioside GM2 activator)
- TNFAIP3 (TNF alpha induced protein 3)
- KLF10 (KLF transcription factor 10)
- PAQR6 (progestin and adipoQ receptor family member 6)
- CA9 (carbonic anhydrase 9)
- TAF9B (TATA-box binding protein associated factor 9b)
- CNN1 (calponin 1)
- FMO1 (flavin containing dimethylaniline monoxygenase 1)
- FSD1 (fibronectin type III and SPRY domain containing 1)
- BCL3 (BCL3 transcription coactivator)
- NOVA2 (NOVA alternative splicing regulator 2)
- PHF20 (PHD finger protein 20)
- HBS1L (HBS1 like translational GTPase)
- BHLHE40 (basic helix-loop-helix family member e40)
- TBXA2R (thromboxane A2 receptor)
- PTGS2 (prostaglandin-endoperoxide synthase 2)
- CLEC1B (C-type lectin domain family 1 member B)
- SYK (spleen associated tyrosine kinase)
- STX16 (syntaxin 16)
- NGDN (neuroguidin)
- KLRB1 (killer cell lectin like receptor B1)
- KCNMA1 (potassium calcium-activated channel subfamily M alpha 1)
- ZNF407 (zinc finger protein 407)
- AIM2 (absent in melanoma 2)
- CD47 (CD47 molecule)
- ECPAS (Ecm29 proteasome adaptor and scaffold)
- TSPAN9 (tetraspanin 9)
- HOXB2 (homeobox B2)
- MST1 (macrophage stimulating 1)
- GLYR1 (glyoxylate reductase 1 homolog)
- FUBP1 (far upstream element binding protein 1)
- TMEM63A (transmembrane protein 63A)
- TPM2 (tropomyosin 2)
- STS (steroid sulfatase)
- CCNG2 (cyclin G2)
- TNFAIP6 (TNF alpha induced protein 6)
- SCD (stearoyl-CoA desaturase)
- KRT6B (keratin 6B)
- CYP1B1 (cytochrome P450 family 1 subfamily B member 1)
- ADAM17 (ADAM metallopeptidase domain 17)
- ALDH8A1 (aldehyde dehydrogenase 8 family member A1)
- TAGLN (transgelin)
- HOXA9 (homeobox A9)
- TMF1 (TATA element modulatory factor 1)
- FHL1 (four and a half LIM domains 1)
- VEGFA (vascular endothelial growth factor A)
- MB (myoglobin)
- A1CF (APOBEC1 complementation factor)
- KLF6 (KLF transcription factor 6)
- GGT1 (gamma-glutamyltransferase 1)
- PRSS53 (serine protease 53)
- TMED2 (transmembrane p24 trafficking protein 2)
- LOC157562
- MED14 (mediator complex subunit 14)
- LMAN1 (lectin, mannose binding 1)
- NRF1 (nuclear respiratory factor 1)
- PIGC (phosphatidylinositol glycan anchor biosynthesis class C)
- URB1 (URB1 ribosome biogenesis factor)
- CD40 (CD40 molecule)
- PDCD2 (programmed cell death 2)
- ACTL8 (actin like 8)
- KRT17 (keratin 17)
- KAZALD1 (Kazal type serine peptidase inhibitor domain 1)
- CYBA (cytochrome b-245 alpha chain)
- AKAP17A (A-kinase anchoring protein 17A)
- FLI1 (Fli-1 proto-oncogene, ETS transcription factor)
- WFDC2 (WAP four-disulfide core domain 2)
- CELSR2 (cadherin EGF LAG seven-pass G-type receptor 2)
- LAIR1 (leukocyte associated immunoglobulin like receptor 1)
- BTF3P11 (basic transcription factor 3 pseudogene 11)

Decreased expression (100):
- TROAP (trophinin associated protein)
- ZBED5 (zinc finger BED-type containing 5)
- MEPCE (methylphosphate capping enzyme)
- ARL4A (ARF like GTPase 4A)
- TRIM13 (tripartite motif containing 13)
- DNAJB1 (DnaJ heat shock protein family (Hsp40) member B1)
- CSRNP2 (cysteine and serine rich nuclear protein 2)
- INTS5 (integrator complex subunit 5)
- CDCA4 (cell division cycle associated 4)
- FRAT2 (FRAT regulator of Wnt signaling pathway 2)
- TOB1 (transducer of ERBB2, 1)
- TMEM51 (transmembrane protein 51)
- TMEM115 (transmembrane protein 115)
- MGA (MAX dimerization protein MGA)
- DNAAF2 (dynein axonemal assembly factor 2)
- XBP1 (X-box binding protein 1)
- TBCC (tubulin folding cofactor C)
- ZCCHC10 (zinc finger CCHC-type containing 10)
- TENT5A (terminal nucleotidyltransferase 5A)
- MSX1 (msh homeobox 1)
- CDC42EP2 (CDC42 effector protein 2)
- CSTF1 (cleavage stimulation factor subunit 1)
- SMG8 (SMG8 nonsense mediated mRNA decay factor)
- PEX12 (peroxisomal biogenesis factor 12)
- SCO2 (synthesis of cytochrome C oxidase 2)
- GTF2E1 (general transcription factor IIE subunit 1)
- PALB2 (partner and localizer of BRCA2)
- RAP1GAP2 (RAP1 GTPase activating protein 2)
- ZNF165 (zinc finger protein 165)
- IMP3 (IMP U3 small nucleolar ribonucleoprotein 3)
- RDH14 (retinol dehydrogenase 14)
- FOXD1 (forkhead box D1)
- TBCCD1 (TBCC domain containing 1)
- CHSY1 (chondroitin sulfate synthase 1)
- CASP8AP2 (caspase 8 associated protein 2)
- ALKBH1 (alkB homolog 1, histone H2A dioxygenase)
- ZNF282 (zinc finger protein 282)
- RIOX1 (ribosomal oxygenase 1)
- NXT1 (nuclear transport factor 2 like export factor 1)
- TMEM186 (transmembrane protein 186)
- RAB20 (RAB20, member RAS oncogene family)
- DNMBP (dynamin binding protein)
- INAVA (innate immunity activator)
- THAP11 (THAP domain containing 11)
- NDST2 (N-deacetylase and N-sulfotransferase 2)
- FADD (Fas associated via death domain)
- URB2 (URB2 ribosome biogenesis homolog)
- CHD1 (chromodomain helicase DNA binding protein 1)
- TAF5 (TATA-box binding protein associated factor 5)
- CHST15 (carbohydrate sulfotransferase 15)
- PTCD1 (pentatricopeptide repeat domain 1)
- MTERF3 (mitochondrial transcription termination factor 3)
- PPP1R10 (protein phosphatase 1 regulatory subunit 10)
- SLC61A1 (solute carrier family 61 member 1)
- AMOTL2 (angiomotin like 2)
- OSBPL11 (oxysterol binding protein like 11)
- DOLK (dolichol kinase)
- C2orf42 (chromosome 2 open reading frame 42)
- ZNF16 (zinc finger protein 16)
- MCM10 (minichromosome maintenance 10 replication initiation factor)
- MAP1S (microtubule associated protein 1S)
- RPP38 (ribonuclease P/MRP subunit p38)
- HSPBAP1 (HSPB1 associated protein 1)
- VIPAS39 (VPS33B interacting protein, apical-basolateral polarity regulator, spe-39 homolog)
- FBXO34 (F-box protein 34)
- TWIST1 (twist family bHLH transcription factor 1)
- KIN (Kin17 DNA and RNA binding protein)
- ADRB2 (adrenoceptor beta 2)
- TRIM32 (tripartite motif containing 32)
- XKR8 (XK related 8)
- LIN37 (lin-37 DREAM MuvB core complex component)
- TEFM (transcription elongation factor, mitochondrial)
- NDC80 (NDC80 kinetochore complex component)
- NKAPD1 (NKAP domain containing 1)
- HOXA5 (homeobox A5)
- DPF2 (double PHD fingers 2)
- PPAN (peter pan homolog)
- SLC19A2 (solute carrier family 19 member 2)
- PTPN3 (protein tyrosine phosphatase non-receptor type 3)
- TYW2 (tRNA wybutosine-synthesizing protein 2)
- PNRC2 (proline rich nuclear receptor coactivator 2)
- TNFRSF1A (TNF receptor superfamily member 1A)
- RRS1 (regulator of ribosome synthesis 1)
- ZNF184 (zinc finger protein 184)
- GEMIN4 (gem nuclear organelle associated protein 4)
- DFFB (DNA fragmentation factor subunit beta)
- TRIM24 (tripartite motif containing 24)
- HJURP (Holliday junction recognition protein)
- TMEM177 (transmembrane protein 177)
- FBXL14 (F-box and leucine rich repeat protein 14)
- ZNF443 (zinc finger protein 443)
- SUOX (sulfite oxidase)
- EIF2AK3 (eukaryotic translation initiation factor 2 alpha kinase 3)
- PMS1 (PMS1 homolog 1, mismatch repair system component)
- ZCCHC2 (zinc finger CCHC-type containing 2)
- HILPDA (hypoxia inducible lipid droplet associated)
- MACIR (macrophage immunometabolism regulator)
- MAD2L1BP (MAD2L1 binding protein)
- FZD2 (frizzled class receptor 2)
- DUSP11 (dual specificity phosphatase 11)
